# CPC006 SKM1 6H-BRD-K35716340-12.0

Organism: Homo sapiens
Source: Enrichr library LINCS L1000 Chem Pert
Set type: genes differentially expressed after treatment with a drug or compound
Resource: https://clue.io/

Up-regulated or higher (139):
- ADD3 (adducin 3)
- ADARB1 (adenosine deaminase RNA specific B1)
- PDE4DIP (phosphodiesterase 4D interacting protein)
- FBXO7 (F-box protein 7)
- CHRNA5 (cholinergic receptor nicotinic alpha 5 subunit)
- RANBP9 (RAN binding protein 9)
- HAVCR1 (hepatitis A virus cellular receptor 1)
- DNAJC7 (DnaJ heat shock protein family (Hsp40) member C7)
- IL16 (interleukin 16)
- NOX4 (NADPH oxidase 4)
- PTMA (prothymosin alpha)
- SYNRG (synergin gamma)
- EXOSC4 (exosome component 4)
- BRD3OS (BRD3 opposite strand)
- HUS1 (HUS1 checkpoint clamp component)
- PRR14 (proline rich 14)
- ABCF2 (ATP binding cassette subfamily F member 2)
- KDM5B (lysine demethylase 5B)
- YIPF1 (Yip1 domain family member 1)
- KCNJ16 (potassium inwardly rectifying channel subfamily J member 16)
- IL22RA1 (interleukin 22 receptor subunit alpha 1)
- NCR3 (natural cytotoxicity triggering receptor 3)
- NBR1 (NBR1 autophagy cargo receptor)
- TBC1D1 (TBC1 domain family member 1)
- EAPP (E2F associated phosphoprotein)
- HTR5A (5-hydroxytryptamine receptor 5A)
- GMFB (glia maturation factor beta)
- PPIA (peptidylprolyl isomerase A)
- PNP (purine nucleoside phosphorylase)
- PPFIBP1 (PPFIB scaffold protein 1)
- MEIS3P1 (Meis homeobox 3 pseudogene 1)
- MAP7 (microtubule associated protein 7)
- IFT122 (intraflagellar transport 122)
- CCNE2 (cyclin E2)
- KATNA1 (katanin catalytic subunit A1)
- KAT8 (lysine acetyltransferase 8)
- USP7 (ubiquitin specific peptidase 7)
- ITFG2 (integrin alpha FG-GAP repeat containing 2)
- ACAA2 (acetyl-CoA acyltransferase 2)
- RASGRP2 (RAS guanyl releasing protein 2)
- SFRP1 (secreted frizzled related protein 1)
- HUNK (hormonally up-regulated Neu-associated kinase)
- USP15 (ubiquitin specific peptidase 15)
- MTMR1 (myotubularin related protein 1)
- RAB14 (RAB14, member RAS oncogene family)
- GCLC (glutamate-cysteine ligase catalytic subunit)
- NQO2 (N-ribosyldihydronicotinamide:quinone dehydrogenase 2)
- NOTCH2 (notch receptor 2)
- PKP3 (plakophilin 3)
- RPA2 (replication protein A2)
- EI24 (EI24 autophagy associated transmembrane protein)
- WASHC3 (WASH complex subunit 3)
- AGPAT1 (1-acylglycerol-3-phosphate O-acyltransferase 1)
- ITPK1 (inositol-tetrakisphosphate 1-kinase)
- CEP76 (centrosomal protein 76)
- POU5F1B (POU class 5 homeobox 1B)
- GOLT1B (golgi transport 1B)
- KCNMA1 (potassium calcium-activated channel subfamily M alpha 1)
- TCF20 (transcription factor 20)
- FSD1 (fibronectin type III and SPRY domain containing 1)
- NOS2 (nitric oxide synthase 2)
- TAFAZZIN (tafazzin, phospholipid-lysophospholipid transacylase)
- NPTN (neuroplastin)
- ACLY (ATP citrate lyase)
- YME1L1 (YME1 like 1 ATPase)
- SYK (spleen associated tyrosine kinase)
- ULK2 (unc-51 like autophagy activating kinase 2)
- AKR1C3 (aldo-keto reductase family 1 member C3)
- PCNA (proliferating cell nuclear antigen)
- TCP11L1 (t-complex 11 like 1)
- CD63 (CD63 molecule)
- IKZF5 (IKAROS family zinc finger 5)
- GATA2 (GATA binding protein 2)
- TM4SF1 (transmembrane 4 L six family member 1)
- IMPDH1 (inosine monophosphate dehydrogenase 1)
- ARHGEF10 (Rho guanine nucleotide exchange factor 10)
- NPBWR2 (neuropeptides B and W receptor 2)
- TLE4 (TLE family member 4, transcriptional corepressor)
- COPZ1 (coat protein complex I subunit zeta 1)
- NUDT9 (nudix hydrolase 9)
- CPD (carboxypeptidase D)
- CDH3 (cadherin 3)
- INO80B (INO80 complex subunit B)
- BCL7C (BAF chromatin remodeling complex subunit BCL7C)
- IDH3B (isocitrate dehydrogenase (NAD(+)) 3 non-catalytic subunit beta)
- IL17RC (interleukin 17 receptor C)
- DNAJB2 (DnaJ heat shock protein family (Hsp40) member B2)
- HSPG2 (heparan sulfate proteoglycan 2)
- DTNA (dystrobrevin alpha)
- DOCK6 (dedicator of cytokinesis 6)
- MLEC (malectin)
- MPZL1 (myelin protein zero like 1)
- PLPP1 (phospholipid phosphatase 1)
- PPP1CA (protein phosphatase 1 catalytic subunit alpha)
- RPL18 (ribosomal protein L18)
- PHKA1 (phosphorylase kinase regulatory subunit alpha 1)
- DNMT1 (DNA methyltransferase 1)
- MTMR7 (myotubularin related protein 7)
- HNRNPA3 (heterogeneous nuclear ribonucleoprotein A3)
- KCND3 (potassium voltage-gated channel subfamily D member 3)
- PRPF18 (pre-mRNA processing factor 18)
- TFB2M (transcription factor B2, mitochondrial)
- SNHG20 (small nucleolar RNA host gene 20)
- IPO9 (importin 9)
- KCNK5 (potassium two pore domain channel subfamily K member 5)
- TJAP1 (tight junction associated protein 1)
- CCND2 (cyclin D2)
- HHLA1 (HHLA1 neighbor of OC90)
- CHAC1 (ChaC glutathione specific gamma-glutamylcyclotransferase 1)
- UBR7 (ubiquitin protein ligase E3 component n-recognin 7)
- ITCH (itchy E3 ubiquitin protein ligase)
- PIP4K2A (phosphatidylinositol-5-phosphate 4-kinase type 2 alpha)
- IQSEC3 (IQ motif and Sec7 domain ArfGEF 3)
- NR4A3 (nuclear receptor subfamily 4 group A member 3)
- LOXL2 (lysyl oxidase like 2)
- GAPDH (glyceraldehyde-3-phosphate dehydrogenase)
- PATJ (PATJ crumbs cell polarity complex component)
- MPP3 (MAGUK p55 scaffold protein 3)
- TOMM34 (translocase of outer mitochondrial membrane 34)
- IGHMBP2 (immunoglobulin mu DNA binding protein 2)
- MAP2K2 (mitogen-activated protein kinase kinase 2)
- DPP4 (dipeptidyl peptidase 4)
- CCDC86 (coiled-coil domain containing 86)
- MT1G (metallothionein 1G)
- LMX1B (LIM homeobox transcription factor 1 beta)
- IFT81 (intraflagellar transport 81)
- TADA3 (transcriptional adaptor 3)
- NRXN2 (neurexin 2)
- TXNRD1 (thioredoxin reductase 1)
- DEFB1 (defensin beta 1)
- NRG1 (neuregulin 1)
- EDA2R (ectodysplasin A2 receptor)
- HEY1 (hes related family bHLH transcription factor with YRPW motif 1)
- ADRA1A (adrenoceptor alpha 1A)
- PPFIBP2 (PPFIB scaffold protein 2)
- RFPL2 (ret finger protein like 2)
- PLEKHM1 (pleckstrin homology and RUN domain containing M1)
- PRKD3 (protein kinase D3)
- AKAP13 (A-kinase anchoring protein 13)

Down-regulated or lower (80):
- ABCD1 (ATP binding cassette subfamily D member 1)
- ZSCAN12 (zinc finger and SCAN domain containing 12)
- BAHD1 (bromo adjacent homology domain containing 1)
- CYP2A7 (cytochrome P450 family 2 subfamily A member 7)
- DRD1 (dopamine receptor D1)
- TNFRSF21 (TNF receptor superfamily member 21)
- ADCY2 (adenylate cyclase 2)
- ABHD5 (abhydrolase domain containing 5, lysophosphatidic acid acyltransferase)
- SLC25A16 (solute carrier family 25 member 16)
- ADGRB3 (adhesion G protein-coupled receptor B3)
- ATXN7L1 (ataxin 7 like 1)
- YWHAH-AS1 (YWHAH antisense RNA 1)
- ALDH9A1 (aldehyde dehydrogenase 9 family member A1)
- EVL (Enah/Vasp-like)
- EIF1AX (eukaryotic translation initiation factor 1A X-linked)
- ZNF783 (zinc finger protein 783)
- FGFR2 (fibroblast growth factor receptor 2)
- EPB41L1 (erythrocyte membrane protein band 4.1 like 1)
- STX4 (syntaxin 4)
- PUM2 (pumilio RNA binding family member 2)
- ZNF862 (zinc finger protein 862)
- C6orf62 (chromosome 6 open reading frame 62)
- CEP135 (centrosomal protein 135)
- FOXG1 (forkhead box G1)
- BABAM2 (BRISC and BRCA1 A complex member 2)
- CD8B (CD8 subunit beta)
- ATP6V0C (ATPase H+ transporting V0 subunit c)
- FMO2 (flavin containing dimethylaniline monoxygenase 2)
- APOC4 (apolipoprotein C4)
- RAB3A (RAB3A, member RAS oncogene family)
- CALU (calumenin)
- GALR3 (galanin receptor 3)
- CELA2B (chymotrypsin like elastase 2B)
- CNTNAP1 (contactin associated protein 1)
- CD55 (CD55 molecule (Cromer blood group))
- GATA3 (GATA binding protein 3)
- ADGRB1 (adhesion G protein-coupled receptor B1)
- CFLAR (CASP8 and FADD like apoptosis regulator)
- BGN (biglycan)
- CALM1 (calmodulin 1)
- WIPI1 (WD repeat domain, phosphoinositide interacting 1)
- DOHH (deoxyhypusine hydroxylase)
- SMARCA4 (SWI/SNF related BAF chromatin remodeling complex subunit ATPase 4)
- ESS2 (ess-2 spliceosome associated protein)
- FDPS (farnesyl diphosphate synthase)
- BRCA2 (BRCA2 DNA repair associated)
- ENG (endoglin)
- COL8A1 (collagen type VIII alpha 1 chain)
- PPIG (peptidylprolyl isomerase G)
- TNFRSF4 (TNF receptor superfamily member 4)
- PSMA7 (proteasome 20S subunit alpha 7)
- DPYD (dihydropyrimidine dehydrogenase)
- AGL (amylo-alpha-1,6-glucosidase and 4-alpha-glucanotransferase)
- IL13RA1 (interleukin 13 receptor subunit alpha 1)
- HHEX (hematopoietically expressed homeobox)
- ALMS1 (ALMS1 centrosome and basal body associated protein)
- ZNHIT2 (zinc finger HIT-type containing 2)
- TGFBR2 (transforming growth factor beta receptor 2)
- FAM163A (family with sequence similarity 163 member A)
- CAPRIN2 (caprin family member 2)
- ESRRA (estrogen related receptor alpha)
- CDH2 (cadherin 2)
- EHD1 (EH domain containing 1)
- CYP3A43 (cytochrome P450 family 3 subfamily A member 43)
- BTC (betacellulin)
- ARFRP1 (ARF related protein 1)
- CLEC1B (C-type lectin domain family 1 member B)
- NTRK2 (neurotrophic receptor tyrosine kinase 2)
- ASGR2 (asialoglycoprotein receptor 2)
- HADHB (hydroxyacyl-CoA dehydrogenase trifunctional multienzyme complex subunit beta)
- COMT (catechol-O-methyltransferase)
- HNRNPH2 (heterogeneous nuclear ribonucleoprotein H2)
- CD24 (CD24 molecule)
- ACRV1 (acrosomal vesicle protein 1)
- EVA1B (eva-1 homolog B)
- TATDN2 (TatD DNase domain containing 2)
- CIB2 (calcium and integrin binding family member 2)
- DHRS2 (dehydrogenase/reductase 2)
- EPHA3 (EPH receptor A3)
- ALDOA (aldolase, fructose-bisphosphate A)
